Gene list: trichostatin A-2949
Species: Homo sapiens
Database: Harmonizome dataset CMAP Signatures of Differentially Expressed Genes for Small Molecules
Set type: small molecule perturbation
Association: gene-small molecule associations by differential expression of gene following small molecule perturbation
Measurement: gene expression by microarray

Increased expression (100):
ALDH8A1, TAPT1, CPM, PLA2G4A, FUCA1, POGLUT2, ITGA7, ATP13A2, SCARB2, PCGF2, FEZ1, CTNNA1, OLFML2A, ADGRL2, NCAM1, SLCO4C1, MAP3K12, RGL1, PBXIP1, CDC25C, RIPOR1, GCH1, ACP6, RUBCNL, TNFRSF11B,
RAB6A, PRKAR2B, MPZL1, TNIK, KIAA0040, EPHB2, SGPP1, CD70, PLS1, POU4F1, ANG, FZD3, KIDINS220, SERPINI1, GATM, SPINT1, ATP1B1, UCN, ARMC9, SAMD4A, CAMSAP2, TPD52L1, ZNF232, MXD4, FGF2,
GMPR, PDE4DIP, RNASE4, STXBP1, RAB26, TPMT, LHX2, PALLD, PADI2, PCNX2, HOXA5, ENTPD7, MYBL1, BLVRA, GIPC1, GLRX, MARCKS, COX6A2, BMP6, EXPH5, PLEKHA5, PFN2, CACNB3, TSPAN13, RPL13P5,
KIF5C, BIK, KDM7A, PTDSS2, METRN, MTSS1, STON1, EFNB2, SORBS3, NPIPB15, SLC1A3, HTR4, AMIGO2, PFKM, DNAJC6, CD59, MRNIP, CBX7, DAB2, EPN2, CSNK1E, DSP, MRTFB, ZER1, HABP4

Decreased expression (98):
AAR2, ABHD4, ACVR2B, ADI1, ALG3, APOBEC3B, ARMC6, ASPSCR1, AVEN, BBS10, CARD9, CBFA2T3, CD14, CHAC1, CIDEB, CLTCL1, DCPS, DENND2D, DOLK, DUSP2, E4F1, ECHDC2, EEF2KMT, EIF4EBP1, ELP6,
EMG1, EMSY, ERMAP, FAAP24, FAM216A, FBRS, GNL3LP1, GPR22, GPR27, GRAMD4, GRWD1, GYPC, H2BC17, HERC6, HRAS, IFIT2, IMPDH1, IRX5, ISG15, KDM5C, LANCL2, LMNB1, MACF1, MAFB, MAP3K2,
MCM9, MCRS1, MDM4, METTL16, METTL8, MKNK2, MLST8, MX1, NIP7, NME6, NR1D2, OPA3, P2RY2, PAFAH1B2, PLA2G15, PNOC, PPAN, PPP1R3C, RASSF1, RCN1, RELB, RUSC2, SARS2, SIGIRR, SLC3A2,
SNHG20, SP1, SPI1, STAG1, TAB1, TASL, TET3, TIMCC, TMEM53, TRPS1, TSPAN32, TSPOAP1, TTC27, TWNK, UBIAD1, URM1, VSIG4, XAF1, ZNF236, ZNF552, ZNF573, ZNF804A, ZNF862
